Set: LJP005 BT20 3H-GSK-690693-10
Species: Homo sapiens
Database: Enrichr library LINCS L1000 Chem Pert
Set type: genes differentially expressed after treatment with a drug or compound
Resource: https://clue.io/

Up-regulated or higher (18):
- BCL2A1 (BCL2 related protein A1)
- CCL20 (C-C motif chemokine ligand 20)
- COL11A1 (collagen type XI alpha 1 chain)
- CXCL8 (C-X-C motif chemokine ligand 8)
- EGR1 (early growth response 1)
- ESR1 (estrogen receptor 1)
- LRRC15 (leucine rich repeat containing 15)
- MAN1A1 (mannosidase alpha class 1A member 1)
- MMP9 (matrix metallopeptidase 9)
- OAT (ornithine aminotransferase)
- RGCC (regulator of cell cycle)
- SATB1 (SATB homeobox 1)
- SELENOP (selenoprotein P)
- SERPINA1 (serpin family A member 1)
- TIMP3 (TIMP metallopeptidase inhibitor 3)
- TUBA1A (tubulin alpha 1a)
- TUSC3 (tumor suppressor candidate 3)
- WFDC2 (WAP four-disulfide core domain 2)

Down-regulated or lower (22):
ADM ADO CDKN1A CBR3 BLCAP FZD7 STX16 PTGIS DNAJB1 TBP SLC7A11 CLU HMOX1 CDCA4 METTL3 CTSZ MAT2A FABP7 PNP IGFBP6 AKAP12 ETV5
